clofazimine-1624
Homo sapiens, Harmonizome dataset CMAP Signatures of Differentially Expressed Genes for Small Molecules

Set type: small molecule perturbation
Association: gene-small molecule associations by differential expression of gene following small molecule perturbation
Measurement: gene expression by microarray

Increased expression (100):
- ASCC1 (activating signal cointegrator 1 complex subunit 1)
- OMG (oligodendrocyte myelin glycoprotein)
- LPP (LIM domain containing preferred translocation partner in lipoma)
- DTNA (dystrobrevin alpha)
- AXL (AXL receptor tyrosine kinase)
- MYL10 (myosin light chain 10)
- FCGR2C (Fc gamma receptor IIc (gene/pseudogene))
- IFITM3 (interferon induced transmembrane protein 3)
- ORC4 (origin recognition complex subunit 4)
- RHOH (ras homolog family member H)
- RBCK1 (RANBP2-type and C3HC4-type zinc finger containing 1)
- WWP2 (WW domain containing E3 ubiquitin protein ligase 2)
- ECM1 (extracellular matrix protein 1)
- KRI1 (KRI1 homolog)
- PCGF2 (polycomb group ring finger 2)
- HSPA5 (heat shock protein family A (Hsp70) member 5)
- HMGN5 (high mobility group nucleosome binding domain 5)
- TRMT2A (tRNA methyltransferase 2A)
- PIK3C2B (phosphatidylinositol-4-phosphate 3-kinase catalytic subunit type 2 beta)
- SLC6A8 (solute carrier family 6 member 8)
- DNM1 (dynamin 1)
- KCTD15 (potassium channel tetramerization domain containing 15)
- NDE1 (nudE neurodevelopment protein 1)
- STN1 (STN1 subunit of CST complex)
- PICALM (phosphatidylinositol binding clathrin assembly protein)
- VILL (villin like)
- DSTYK (dual serine/threonine and tyrosine protein kinase)
- DLG5 (discs large MAGUK scaffold protein 5)
- FAM162A (family with sequence similarity 162 member A)
- CACNA2D3 (calcium voltage-gated channel auxiliary subunit alpha2delta 3)
- NCDN (neurochondrin)
- SMG7 (SMG7 nonsense mediated mRNA decay factor)
- PIEZO1 (piezo type mechanosensitive ion channel component 1 (Er blood group))
- SPN (sialophorin)
- PCGF1 (polycomb group ring finger 1)
- ATF6B (activating transcription factor 6 beta)
- CYP2A6 (cytochrome P450 family 2 subfamily A member 6)
- GBA1LP (glucosylceramidase beta 1 like, pseudogene)
- PAFAH1B1 (platelet activating factor acetylhydrolase 1b regulatory subunit 1)
- MANF (mesencephalic astrocyte derived neurotrophic factor)
- SCARB2 (scavenger receptor class B member 2)
- RNF122 (ring finger protein 122)
- CFAP410 (cilia and flagella associated protein 410)
- N4BP3 (NEDD4 binding protein 3)
- ZSWIM1 (zinc finger SWIM-type containing 1)
- TIMELESS (timeless circadian regulator)
- SOX4 (SRY-box transcription factor 4)
- MSH3 (mutS homolog 3)
- MAP3K20 (mitogen-activated protein kinase kinase kinase 20)
- GIMAP5 (GTPase, IMAP family member 5)
- BICD1 (BICD cargo adaptor 1)
- CHST4 (carbohydrate sulfotransferase 4)
- PLEC (plectin)
- ZNF134 (zinc finger protein 134)
- MPZL1 (myelin protein zero like 1)
- HGF (hepatocyte growth factor)
- G0S2 (G0/G1 switch 2)
- MYO10 (myosin X)
- DOCK5 (dedicator of cytokinesis 5)
- MLH3 (mutL homolog 3)
- CCL20 (C-C motif chemokine ligand 20)
- NEDD9 (neural precursor cell expressed, developmentally down-regulated 9)
- MICALL2 (MICAL like 2)
- DUSP6 (dual specificity phosphatase 6)
- CXCL10 (C-X-C motif chemokine ligand 10)
- GALR3 (galanin receptor 3)
- CFLAR (CASP8 and FADD like apoptosis regulator)
- DMXL2 (Dmx like 2)
- IL27RA (interleukin 27 receptor subunit alpha)
- SLC12A4 (solute carrier family 12 member 4)
- SPDEF (SAM pointed domain containing ETS transcription factor)
- MX1 (MX dynamin like GTPase 1)
- SPG7 (SPG7 matrix AAA peptidase subunit, paraplegin)
- OR7E156P (olfactory receptor family 7 subfamily E member 156 pseudogene)
- BMP7 (bone morphogenetic protein 7)
- MOCS2 (molybdenum cofactor synthesis 2)
- ASB8 (ankyrin repeat and SOCS box containing 8)
- KLF13 (KLF transcription factor 13)
- TLE3 (TLE family member 3, transcriptional corepressor)
- TDRD3 (tudor domain containing 3)
- GPNMB (glycoprotein nmb)
- DND1 (DND microRNA-mediated repression inhibitor 1)
- TET3 (tet methylcytosine dioxygenase 3)
- GSTM5 (glutathione S-transferase mu 5)
- ATXN7L3B (ataxin 7 like 3B)
- GMPPB (GDP-mannose pyrophosphorylase B)
- ITGAM (integrin subunit alpha M)
- PHF24 (PHD finger protein 24)
- RASL11B (RAS like family 11 member B)
- CNNM2 (cyclin and CBS domain divalent metal cation transport mediator 2)
- GADD45B (growth arrest and DNA damage inducible beta)
- USF2 (upstream transcription factor 2, c-fos interacting)
- RECQL4 (RecQ like helicase 4)
- BCAN (brevican)
- DDAH2 (DDAH family member 2, ADMA-independent)
- NDRG2 (NDRG family member 2)
- ADD2 (adducin 2)
- EFEMP2 (EGF-like fibulin extracellular matrix protein 2)
- POLD4 (DNA polymerase delta 4, accessory subunit)
- TMF1 (TATA element modulatory factor 1)

Decreased expression (100):
- AATF (apoptosis antagonizing transcription factor)
- ANKRD40 (ankyrin repeat domain 40)
- APOBR (apolipoprotein B receptor)
- ARAF (A-Raf proto-oncogene, serine/threonine kinase)
- ATP5MC1 (ATP synthase membrane subunit c locus 1)
- AZI2 (5-azacytidine induced 2)
- BUB1B (BUB1 mitotic checkpoint serine/threonine kinase B)
- C1orf174 (chromosome 1 open reading frame 174)
- C2orf42 (chromosome 2 open reading frame 42)
- CAPN15 (calpain 15)
- CASZ1 (castor zinc finger 1)
- CDC73 (cell division cycle 73)
- CFDP1 (chromatin remodeling protein CFDP1)
- CHEK2 (checkpoint kinase 2)
- CHRNB2 (cholinergic receptor nicotinic beta 2 subunit)
- CHSY1 (chondroitin sulfate synthase 1)
- CLTCL1 (clathrin heavy chain like 1)
- CNOT6 (CCR4-NOT transcription complex subunit 6)
- COQ2 (coenzyme Q2, polyprenyltransferase)
- CTPS1 (CTP synthase 1)
- DNAJC13 (DnaJ heat shock protein family (Hsp40) member C13)
- DNAJC24 (DnaJ heat shock protein family (Hsp40) member C24)
- DPH2 (diphthamide biosynthesis 2)
- ECT2 (epithelial cell transforming 2)
- ENTR1 (endosome associated trafficking regulator 1)
- ERCC2 (ERCC excision repair 2, TFIIH core complex helicase subunit)
- ESYT1 (extended synaptotagmin 1)
- FBXO5 (F-box protein 5)
- FUBP3 (far upstream element binding protein 3)
- GADD45A (growth arrest and DNA damage inducible alpha)
- GALNT11 (polypeptide N-acetylgalactosaminyltransferase 11)
- GCLM (glutamate-cysteine ligase modifier subunit)
- GPS1 (G protein pathway suppressor 1)
- GSS (glutathione synthetase)
- HAUS3 (HAUS augmin like complex subunit 3)
- HERC1 (HECT and RLD domain containing E3 ubiquitin protein ligase family member 1)
- HNRNPH2 (heterogeneous nuclear ribonucleoprotein H2)
- HSPBP1 (HSPA (Hsp70) binding protein 1)
- HSPE1 (heat shock protein family E (Hsp10) member 1)
- IFI30 (IFI30 lysosomal thiol reductase)
- IKZF5 (IKAROS family zinc finger 5)
- ITGAE (integrin subunit alpha E)
- KIF3B (kinesin family member 3B)
- KIFC1 (kinesin family member C1)
- LIN7C (lin-7 cell polarity scaffold C)
- LOC642236
- LPGAT1 (lysophosphatidylglycerol acyltransferase 1)
- LTN1 (listerin E3 ubiquitin protein ligase 1)
- MAD2L1BP (MAD2L1 binding protein)
- MORC3 (MORC family CW-type zinc finger 3)
- MPP3 (MAGUK p55 scaffold protein 3)
- MS4A6A (membrane spanning 4-domains A6A)
- MUTYH (mutY DNA glycosylase)
- NAA50 (N-alpha-acetyltransferase 50, NatE catalytic subunit)
- NAP1L4 (nucleosome assembly protein 1 like 4)
- NEMF (nuclear export mediator factor)
- OIP5 (Opa interacting protein 5)
- PARN (poly(A)-specific ribonuclease)
- PBX3 (PBX homeobox 3)
- PCDHGB5 (protocadherin gamma subfamily B, 5)
- PCNA (proliferating cell nuclear antigen)
- PEPD (peptidase D)
- PNPO (pyridoxamine 5'-phosphate oxidase)
- PODNL1 (podocan like 1)
- POGLUT1 (protein O-glucosyltransferase 1)
- PPP6R1 (protein phosphatase 6 regulatory subunit 1)
- PRELID3B (PRELI domain containing 3B)
- PRMT3 (protein arginine methyltransferase 3)
- PTBP2 (polypyrimidine tract binding protein 2)
- PTTG3P (pituitary tumor-transforming 3, pseudogene)
- QTRT2 (queuine tRNA-ribosyltransferase accessory subunit 2)
- RAB1B (RAB1B, member RAS oncogene family)
- REV3L (REV3 like, DNA directed polymerase zeta catalytic subunit)
- RFK (riboflavin kinase)
- RPS6KB1 (ribosomal protein S6 kinase B1)
- SEC61B (SEC61 translocon subunit beta)
- SELP (selectin P)
- SETD1B (SET domain containing 1B, histone lysine methyltransferase)
- SLC35H1 (solute carrier family 35 member H1)
- STEAP3 (STEAP3 metalloreductase)
- TEFM (transcription elongation factor, mitochondrial)
- TIMM10B (translocase of inner mitochondrial membrane 10B)
- TMEM115 (transmembrane protein 115)
- TRMT13 (tRNA methyltransferase 13)
- TSPAN32 (tetraspanin 32)
- TWNK (twinkle mtDNA helicase)
- TYW2 (tRNA wybutosine-synthesizing protein 2)
- UBE2NL (ubiquitin conjugating enzyme E2 N like (gene/pseudogene))
- UBE2V2 (ubiquitin conjugating enzyme E2 V2)
- UBQLN4 (ubiquilin 4)
- UCKL1 (uridine-cytidine kinase 1 like 1)
- URB2 (URB2 ribosome biogenesis homolog)
- VCPKMT (valosin containing protein lysine methyltransferase)
- VPS28 (VPS28 subunit of ESCRT-I)
- ZCCHC10 (zinc finger CCHC-type containing 10)
- ZCCHC2 (zinc finger CCHC-type containing 2)
- ZNF212 (zinc finger protein 212)
- ZNF282 (zinc finger protein 282)
- ZNF562 (zinc finger protein 562)
- ZXDC (ZXD family zinc finger C)
